# CCL13

Organism: Homo sapiens
Source: Harmonizome dataset LINCS L1000 CMAP CRISPR Knockout Consensus Signatures
Set type: gene perturbation
Association: gene-gene associations by differential expression of gene A following perturbation of gene B
Measurement: gene expression by L1000 assay

chemokine (C-C motif) ligand 13. This antimicrobial gene is one of several Cys-Cys (CC) cytokine genes clustered on the q-arm of chromosome 17. Cytokines are a family of secreted proteins involved in immunoregulatory and inflammatory processes. The CC cytokines are proteins characterized by two adjacent cysteines. The cytokine encoded by this gene displays chemotactic activity for monocytes, lymphocytes, basophils and eosinophils, but not neutrophils. This chemokine plays a role in accumulation of leukocytes during inflammation. It may also be involved in the recruitment of monocytes into the arterial wall during artherosclerosis. [provided by RefSeq, Sep 2014] (NCBI Entrez Gene Database, 6357)

Increased expression (242):
ADO, CXCL12, LYZ, CA2, FIS1, PCNA, FGFR3, TMT1A, ATP6V1D, DNAJA3, ANPEP, ARID4A, TFF1, ADIRF, IFITM2, IFITM3, EGR2, DCXR, CST3, ARHGAP29, IGFBP5, TFF3, NUSAP1, MAFB, CLU,
CD55, SERPINE2, IFITM1, PRKAR2B, SERPINA1, ESR1, LMNB1, NVL, NHERF1, TIMM22, DEFB1, RAD23B, CYP4B1, GLUL, LST1, POLE2, CA12, H2BC5, COL6A3, PRDX2, NTS, MICAL2, BANK1, CITED2, MMP9,
LTF, CXCL13, CPE, H2AC6, ZNHIT1, HAL, TMEM45A, CYB5A, SPARCL1, HELLS, EPHX1, PHLDA2, ANXA3, SNHG32, TRIB2, NRBF2, SSBP2, F5, GPNMB, INSIG1, PRKACB, PCLAF, TMSB15A, H2AC25, C4BPA,
COL6A2, SC5D, RNF167, IGFBP2, SLC30A1, NCF2, GJA1, ALB, AKR7A2, USP15, XIC, ZMIZ1, DEGS1, BTK, CSF2RB, IRF7, DHCR24, MTHFD1, VAMP8, FCER1G, SH3BP4, TM7SF2, ADH1C, SELENOP, LY96,
CD320, KIF20A, H1-0, ASB13, SLC2A10, SLC5A6, RASGRP1, NDRG2, POP7, NKX2-1, CXCL9, PSAP, SLC6A8, ERLIN2, CSTA, C1QA, CRNKL1, CKS2, TYMS, IGFBP4, CADPS2, CD52, BLNK, ALDH2, SLC44A4,
VCAM1, COL1A2, PDIA3, C1orf115, PAWR, NFE2, SHTN1, RBBP8, CEP15, HHEX, MUC5AC, RRM2, HSD11B1, COL6A1, NRGN, CNIH4, KRT5, RAB38, SLC31A2, CCNG2, CPVL, EVI2A, RNF130, IQGAP2, CCL20,
KLRB1, AKR7A3, CCP110, CFB, CLGN, ATP6V0E2, CAV2, GINS1, FBXO28, ID1, CCL17, KRT15, COL3A1, UGT2B28, ALG6, CLDN1, H2AZ2, ST6GAL1, CASP2, SLC34A2, RRBP1, TBC1D9, PRR7, ACAT2, GPX1,
CYP4F3, FGFR2, CD1C, GULP1, G0S2, AZGP1, PITPNC1, NFATC3, CD74, HNMT, CHN2, ALOX15B, PIP4K2A, SULT1C2, APMAP, PFKP, GZMB, POLR2J2, PGD, FKBP10, FBP1, PSRC1, TACSTD2, NBL1, BUD31,
PLEK, BASP1, TP53, PDGFC, MCM5, ACSM3, EMC3, NUP58, SLC1A1, BPHL, C1R, ENPP1, IFRD2, GALNT6, PTGER3, SSX2IP, FAM234B, SLC25A11, OIP5, ASH2L, CTTN, DNASE1L3, ITGAM, FZD5, PLBD1,
ARG1, SDC4, MIR22HG, KAZN, BIRC3, ANXA6, LSM5, ISYNA1, TCN1, CD86, CDC20, PDZD8, CENPB, TXNDC9, ZNF423, BIK, SLC6A14

Decreased expression (220):
METRN, GNAS, HSPB1, SYNM, HEY1, IGF2BP3, FCGBP, SRPX, SRC, FABP7, KRT14, HS2ST1, SERPINB5, GPM6B, SORBS1, TENT5A, GRIA2, PLCB1, HSPA1A, POSTN, SRGN, GPRC5A, MSX1, NES, MGP,
SCRG1, EIF1AY, FABP5, IFIT1, MAGEA3, CXCL5, NRCAM, OLFM4, DLK1, S100A7, AKR1B10, HOMER1, IFIT3, RARRES1, LMO3, TRIM29, A2M, AMIGO2, LAMB1, DES, EFNB2, PMAIP1, ATF3, BAG2, RHOBTB3,
OAS1, PBX1, PMP22, DCHS1, MYH11, KRT6A, ATP1A2, KLF6, CEACAM1, ME1, TNNC1, KRT7, LAMA4, IGFBP6, CNR1, ALDH1A1, NR2F1, E2F2, PLK1, FABP4, HSPB8, ABCG2, SPRY2, GADD45A, H2BC12,
MED22, TSPAN8, HACD1, PTCH1, BHLHE41, USP9Y, DDX3Y, CD99, ID3, TM4SF1, ACTG2, SFTPB, RPS4Y1, MALL, CYTL1, S100P, PRKCA, S100B, MAGEA12, GNA11, MEIS2, ITGB4, INHBA, ACOT9, FGFBP1,
DTX4, CHGB, DKK1, DEFA5, TMEM47, RNF128, GABRP, MX1, PBX3, SMTN, TUFT1, GSDME, PLAT, STK26, AREG, PROM1, MMP12, CTNNAL1, PDLIM3, EFNA1, LAMB3, KRT13, ACSL5, DMD, DNM1L,
KANK1, MEN1, CCN3, PDGFRA, UCHL1, CALCA, STX4, NID1, NTRK2, KRT6B, REG3A, CKM, NT5E, ADD3, LAMC1, CDC42EP4, SLC2A5, GPX2, ANP32E, IFI44L, HSPA2, FN1, TGFB1I1, EDNRB, AIM2,
PITX1, NDRG4, ZSCAN18, SUB1, COL4A6, XYLT1, ANKRD10, PITX3, HSPA6, PDZRN3, UBE2S, SCEL, CAST, HCLS1, NEBL, IER5, ADAMDEC1, ASS1, BTG1, LIMCH1, POU4F1, PMP2, FOXO1, VDAC1, PI3,
LIPG, KRT20, GFAP, MVP, TRAF3IP2, TSC22D1, KCNMB1, PLEKHB1, ASCL1, EDN3, FAM107A, SLC26A2, LAMC2, L1CAM, ACTC1, ITGA8, YBX3, CLIC5, COG7, ZNF83, RAB9A, CHD7, CX3CL1, CDK2AP1, HERPUD1,
DUSP2, QPCT, ITM2C, ISG20, ATP1B3, AKT3, FXYD5, MIA, APLP2, DHRS11, FOLR1, PDE4D, MFAP2, HAS2, TG, DSG3, HNRNPM, SSX1, TAOK3, LGALS13

Link: https://ncbi.nlm.nih.gov/gene/6357
